# ribavirin-7316

Organism: Homo sapiens
Source: Harmonizome dataset CMAP Signatures of Differentially Expressed Genes for Small Molecules
Set type: small molecule perturbation
Association: gene-small molecule associations by differential expression of gene following small molecule perturbation
Measurement: gene expression by microarray

Increased expression (99):
PHF7, ARRB2, PCDHGB5, NSD3, BTN3A1, FNDC4, GPRIN2, THOC5, VPS41, STS, STIM1, FOXG1, DVL3, EHMT2, CYP39A1, PRR7, TELO2, FN1, RUNX1, C11orf68, LIME1, ALDH1B1, MEG3, SPTBN2, HDLBP,
VAMP1, SYNJ2, TIAM1, AGGF1, TNFAIP1, RBMS3, CCNO, NOCT, GAS7, PDE4D, SETDB1, SNCA, LRP1, RGS5, ARTN, RHO, GM2A, SEL1L, CYP3A4, SIGLEC6, SLC5A3, RPL10, JUND, SENP6, CBL,
MTHFR, IFI6, DZIP1, FGF5, STAC, SEC24D, MRPS18C, KCNC1, PNISR, OVGP1, NDE1, UPF3A, TSSK2, FLT1, CLIP4, PLXNA3, EFNB3, TMCC1, ALPG, SNAPC5, NAB2, ELOVL5, TSBP1, SLC35F6, TRIM25,
HSPA2, GADD45GIP1, INPP5B, HOXA4, TTLL1, ZNF710, ZNF639, CNTNAP2, STAG3L4, LNPEP, SLC20A2, CABYR, DENND2A, RARRES2, EFNB1, GCFC2, RHOBTB1, MYL10, ACTA1, AGMAT, SLC3A1, MYRF, KDM6A, SYT17

Decreased expression (97):
AAAS ACVR2B ADAMTS1 ADCY6 AEN AKR1B1 APOLD1 ARHGEF1 ARMC7 BCAR3 BCAS4 BTF3P12 C1S CA11 CAPN15 CCDC85C CENPO CENPT CGREF1 CLDN14 CNGB3 CNIH3 COLGALT2 CRELD1 CRYBB2P1
CYP17A1 DDX31 DLK1 DLK2 DOCK1 DOLPP1 EMSY EPPK1 ETNK2 FAAP24 FBXL15 FGF13 GAB2 GNB1L H1-3 H3C8 H4C4 HDAC4 HOXB5 HOXC13 HSD3B2 KIAA0319L KLF13 KLHL28 LYPD1
MANSC1 MAP9 MCM9 MMP9 MN1 MRPL44 MRPS34 NME5 ODF2 OPA3 PARP16 PEG3 PGGT1B PLAC1 PLCB3 PLD2 PLEKHO1 PPP1R9A PPP2R3B PPP4R3B PRICKLE3 PTPRE RASSF8 RHOBTB2 SERPINB8
SETD1B SLC12A9 STAR STARD13 SUGCT SYNE3 SYNPO TAF4B TAGLN3 TMEM209 TMEM8B TNFSF12 TRIM66 USB1 USP6 YY2 ZC3H12A ZNF230 ZNF273 ZNF37BP ZNF629 ZNF767P
